K562 WP1066 10UM 24H
Homo sapiens, Enrichr library Sciplex Drug Perturbation Signatures 2025

Set type: genes differentially expressed after treatment with a drug or compound
Resource: https://jaspar.elixir.no/

Up-regulated or higher (498):
ABCA8 ABL2 ACOD1 ACTG1 ACVR1 AFF1 AFF4 AFG2A AGAP1 AHI1 AK1 AKAP11 ALDH1A2 ALG6 AMBRA1 AMN1 ANK1 ANKRD13C ANKRD27 ANKS1A ANP32B ANXA11 ANXA4 APPBP2 ARHGAP42
ARHGAP5 ARID2 ARL5A ASPH ASPM ASXL1 ATAD3B ATF6 ATG13 ATG7 ATP2B1 ATP6V0A1 ATP6V1G1 ATRX ATXN2 AUP1 BANP BAZ2B BBLN BCAS3 BCL2L13 BICD1 BICRAL BLM BLVRB
BMPR1A BNIP3L BPTF BTG1 CASK CBFA2T3 CCDC47 CCDC66 CCDC82 CCDC91 CCND1 CCT5 CCT7 CD163L1 CD2AP CD63 CDC42BPA CDC42SE2 CDK13 CDK19 CDK5RAP2 CDK6 CENPP CFLAR CHD1
CHPT1 CHURC1 CIRSR CKAP5 CLIC1 CLINT1 CNKSR3 CORO1B COX4I1 CPEB3 CPED1 CPSF1 CTSB CUL1 CUX1 CYB561 CYP20A1 CYSTM1 DCTN2 DCUN1D1 DENND1A DESI2 DGLUCY DHCR7 DIAPH3
DIP2B DNAJB14 DNTTIP2 DPY19L3 DSN1 DYNC2I1 ECE1 EID1 EIF2A EIF4G1 ELF2 ELP4 EMSY EP400 EPB41L2 EPB41L5 EPG5 EPS15L1 ERGIC1 ESCO1 ETFA EXOC6 EYA3 EZR FAM222B
FASN FAU FGF13 FLNA FLNB FLOT1 FOXK1 FOXK2 FRYL FSCN1 FTH1 FTL FUCA2 GALK2 GALNT2 GATA3 GATAD1 GBE1 GCN1 GCNT2 GDNF GFPT1 GGNBP2 GKAP1 GLG1
GMEB1 GMEB2 GNAQ GOLGA4 GPR107 GRSF1 GTPBP2 HBA2 HBE1 HBG1 HBG2 HBZ HEATR5B HELZ HM13 HMBOX1 HNRNPF HOMER2 HOOK3 HSPA5 HSPA8 IARS1 ICA1 ICE2 IGF1R
IL10RB IL23R ILF3 IMMP2L INTS11 INVS IPO7 IREB2 ITGA5 JMJD6 KANSL2 KAT6B KCMF1 KCNQ5 KDELR2 KDM5B KHSRP KIAA0232 KIAA1328 KIF13A KIF1B KIF22 KLHL23 KLHL5 KMT2A
KMT2E KMT5A KNL1 KPNA6 KRT18 KRT8 KTN1 LDHD LMAN2L LMBR1 LOC112694756 LRIF1 LRIG1 LRP5 LSM2 MACF1 MAD1L1 MAML2 MAN1A1 MAP1B MAP2K1 MAP2K7 MAP3K14 MAP4 MAPK1
MAPK6 MAPK9 MARCHF7 MARK3 MAVS MDM2 MELK MITF MMUT MORC3 MOSMO MPHOSPH8 MPHOSPH9 MRPL52 MRPS21 MRPS5 MRTFA MSI2 MTDH MTHFD1L MTHFR MYC MYCBP2 MYH10 MYO1F
MYO9B N4BP1 NAA15 NASP NBEAL1 NCAPG2 NCBP3 NCOA1 NDUFA10 NDUFV3 NEBL NECAB1 NEDD4 NEK8 NELFA NF1 NFAT5 NFE2L1 NFIA NMNAT1 NOP58 NPEPPS NQO2 NR2F2 NSD2
NUCB1 NUCKS1 NUMB OS9 OSBPL5 OSBPL8 OTUD4 PAFAH1B2 PAN3 PDE7A PDIA6 PDLIM1 PDS5A PEAK1 PFKFB4 PHB2 PHF21A PHTF2 PILRB PIP4K2A PKM PKP4 PLEC PMM2 PMS1
PNISR POLD1 POLR2L POTEF PPIB PPIG PPP2CB PPP2R5C PPP3CB PPP6R3 PRAME PRKAR2A PRKDC PRKRIP1 PRPSAP2 PRR11 PRRC2B PSMA1 PSMA7 PTBP2 PTBP3 PTK2 PTMA PTP4A2 PTPN7
PUM3 PYCR1 R3HDM2 RAB11FIP1 RAB1A RAB28 RAD21 RAD23A RAI1 RAI14 RBL1 RDX RELN RER1 RHD RHOT1 RIOK3 RMDN3 RMND5A RNF149 RNF157 RPL12 RPL15 RPL23A RPL27
RPL27A RPL3 RPL32 RPL35A RPL36 RPL39 RPL4 RPL8 RPLP0 RPLP1 RPS10 RPS13 RPS18 RPS20 RPS27A RPS28 RPS29 RPS8 RPS9 RPTOR RRP7A RSF1 RTF2 RUNX1 SBNO1
SCFD2 SEC22A SEMA3C SERINC3 SERPINB6 SETD5 SFMBT2 SH3KBP1 SIK3 SKA2 SLC24A3 SLC25A37 SLC27A5 SLC2A1 SLC35F5 SLC39A6 SLC3A2 SLC43A3 SLC7A11 SLC7A2 SLCO2B1 SMG5 SMG6 SMYD2 SMYD3
SNRNP200 SNRPC SNX29 SNX3 SNX9 SON SP3 SPOP SPPL2A SPTBN1 SPTSSB SSBP2 SSH2 SSR2 SSX2IP ST3GAL2 STAT3 STAT5A STIP1 STK40 STON2 STX3 SUFU SULF2 SUMF1
SUZ12 SYNCRIP SYTL2 TACC1 TAF3 TAF4 TAF7 TATDN3 TBC1D23 TBC1D5 TCF25 TCF3 TERF2 TET3 THOC2 THUMPD1 TIAM2 TIMP1 TLE5 TMED10 TMEM131 TMEM217 TMEM39A TNPO1 TNRC18
TNRC6B TONSL TOP2A TOX4 TPX2 TRAP1 TRIP12 TRMU TSLIG3B TTBK2 TTL TUBA1B TUBB TUT4 UBAP2 UBE2H UBE2M UBE2V2 UBE4B UBR3 USP3 USP49 USP8 UTP20 VCP
VKORC1L1 VPS13D VPS53 WAC WDR33 WDSUB1 WWP1 XPO1 XPO6 XRCC6 YARS1 YES1 ZC3H6 ZC3HC1 ZDHHC14 ZFYVE16 ZMIZ1 ZMYND8 ZNF217 ZNF609 ZNF638 ZNF785 ZNRF1

Down-regulated or lower (500):
GSE1, NKTR, UBA2, TMEM41B, HP1BP3, TSC22D2, TMOD1, EIF3A, SORCS1, CABIN1, STXBP1, VCL, ABI1, SMCHD1, AAK1, FDFT1, HEATR1, SND1, PTPN2, AIG1, SLC20A2, SYNRG, TES, ANGPT1, PSMA3,
AGAP6, PLIN4, NFE2L2, CAPN2, PCMTD1, CERS6, NOL3, TUBGCP5, MFSD11, CTSC, MBOAT7, TXNIP, ALMS1, CCDC57, CARS1, NME7, CTBP2, SYNJ2, THAP4, PSMA5, ST3GAL3, DCAF7, ATP6V0A2, UBTF, LONP2,
TBCK, ADAMTS3, RSBN1L, CAP1, EPB41, STYXL1, RTF1, RAB3GAP2, KRTAP11-1, ATRN, MSH2, SEC11A, SERBP1, SENP5, TRAPPC12, UBE2R2, GDI2, OSBPL9, COMT, RBM33, FBXO28, PPARGC1B, ACSS2, APTX, CSNK1A1,
TBC1D9B, PALB2, HSD17B11, ACBD6, CALU, CWC27, DENND4A, RABGAP1L, MKLN1, CDC73, ABHD5, SAE1, CEP170, CDKAL1, LTBP1, NCBP1, CD44, SAFB, TCERG1, SNTB2, CADM2, MPZL1, CLIC4, FAM13A, CEP57,
TANC2, CCDC88A, TTC28, ZNF652, MYO1D, EPS15, PRDX4, USP25, ZEB2, TBL1X, LMNB1, NPAT, CLOCK, UBE2O, HDAC8, PICALM, RNF217, HIVEP1, P4HA1, COPA, EPM2AIP1, GPHN, FANCD2, TTLL10, FKBP15,
PARPBP, TMEM135, CNOT10, RTN3, ACSL4, RANBP10, ZNF33B, BRAF, RAB27A, ACAP2, NEMP1, LRP8, SCAF4, TOP3A, NUP210, AGO3, AVL9, ZER1, TAOK3, EIF5B, IWS1, CD46, SMARCA4, R3HDM1, UBR1,
SMC5, PIF1, EFTUD2, COLGALT2, GYPE, DPM1, SLC25A12, RNF4, PHIP, AOPEP, ATAD2, FBXL13, GAPVD1, SKP1, SPRED1, KIF18B, ASXL2, USP15, ADGRV1, KIFC3, CORO2A, TMEM161B, RHBDD1, FXYD5, YTHDF3,
ZFPM2, RARS1, TNFAIP8, CCT4, VPS13C, HBP1, FANCA, RERE, ASL, WDFY2, TRMT2B, PUM1, COPE, ADAR, HSP90AB1, UTP6, GLUL, PPP2R2A, ENPP3, CHML, DMXL1, CALCOCO2, LRBA, MARCHF3, ST6GAL1,
MTR, DLGAP3, TAPBP, FAM171A1, ATF7IP2, TEC, RPL23, LNPK, CEP295, ABHD3, SLC10A7, SBF2, MBD4, RBBP4, RTN4, DNAAF5, CANX, BLTP3B, MED27, TPR, ZCCHC7, MND1, HBS1L, MCU, SELENOF,
NAP1L1, BCOR, EPC2, DKC1, COP1, ARHGAP6, STEAP1B, ABL1, ARHGEF2, BLTP3A, ITGB1BP1, ATP2A2, MAPKAP1, NCAPD3, NLK, ITGB3BP, TRIM24, HSP90B1, SLC6A8, PHACTR2, CEP350, FYB1, GIGYF2, GSPT1, H2AC6,
DYNC1I2, DCAF10, RCOR1, RUVBL2, YTHDF2, SPRED2, SARAF, SCAND3, ARL15, CDC25C, ABCC4, LRCH1, MARF1, HSPD1, TMEM120B, ELL2, HIPK3, LETMD1, TMEM168, TBL1XR1, PPM1E, ZYG11B, METAP1, DUS2, RBPJ,
FAM168A, CLSTN1, SEC24B, TPGS2, GGT7, XRCC5, PHC3, EZH2, CLTC, SPIDR, SENP7, AGFG1, PPP1R12A, EIF2AK3, BAZ1A, BACH2, BIRC6, MAP4K3, PAIP2, ZNF280B, ADD3, YWHAZ, FAT1, ZNF215, ARID1A,
KYAT1, CUL3, HMGCR, HNRNPR, BBX, CREB3L2, TAPT1, KDM1A, HMMR, GART, CENPF, PLCL1, TAGLN2, TMEM131L, PFKFB3, LRSAM1, SSBP3, RBM20, TAF12, COPB1, RHOBTB3, PLAGL1, SOX6, TRPC4AP, LPIN2,
PAFAH1B1, FAM168B, DNAJC6, NFX1, WTAP, RSU1, RIPOR3, RFC3, ARHGEF12, KSR1, DCTN4, OGA, ANKRD11, ZNF326, NUP214, LARP4, ARHGAP21, PCDH9, PIK3C3, INTS6, ABCC5, STRIP2, ATP1A4, SPTLC2, NR6A1,
CDC45, CDC27, TENT2, UPF3B, SCLT1, RORA, GMDS, FDPS, PPIP5K2, FAR1, RPLP2, SHPRH, TERF1, TWSG1, SOAT2, USP39, PARN, STAT5B, RAB21, EIF2B3, AGPAT3, SLTM, SLC7A6, GARRE1, HLCS,
KPNA1, PHF12, PRKX, E2F3, BRIP1, NOL9, YAF2, FBXO11, AARS1, ASF1B, COPG2, ESYT2, ZDHHC17, DHFR, TMCC1, MTMR2, KATNBL1, OTUD7B, PRDX5, RPS5, LCLAT1, RABEP1, FNDC3B, PKIB, ANKRD17,
TFDP1, PHLPP1, ATG10, SRPK2, SGMS1, UBE2K, FZR1, PKN2, FARSA, JMJD1C, UBXN4, RALY, PRELID2, SOAT1, TASOR2, MBD5, RUFY2, RAB10, PTPRA, CBFA2T2, USP4, SOS1, INTS8, CCDC14, CR1L,
DDX17, ATP13A3, FBXW7, GNPDA1, GIPR, MGAT5, PIK3CB, YEATS2, SUPT16H, CNOT1, CBFB, STXBP4, CTSD, PROC, CHD6, RBSN, VTA1, FAF2, CHCHD3, AHCYL2, MARCHF6, NSUN6, CRK, PHC2, DOCK11,
PTEN, VPS13B, AGL, TTC7B, HIBADH, PPME1, ELAVL1, SEL1L3, ZFYVE9, CREBBP, GLYAT, GCC2, RC3H2, HERC1, ATP6V0E1, PARD3B, HIP1, G3BP1, BMP2K, XPR1, PDE3B, SEC16A, EVI5, KMT5B, MRE11,
HSP90AA1, CMTM4, TRA2A, ARL6IP6, AURKA, UVRAG, LMNA, DOCK8, RBFOX2, WDR26, TBCD, SOX5, SLC25A21, TNIK, CHD4, SCMH1, ZSCAN5A, SCN9A, CFAP20DC, NIPBL, CCNY, OSBPL3, TSLIG1, RPL6, UPF3A
